Organism: Homo sapiens
Source: Enrichr library LINCS L1000 Chem Pert
Set type: genes differentially expressed after treatment with a drug or compound
Resource: https://clue.io/

Up-regulated or higher (35):
- CCN1 (cellular communication network factor 1)
- ASXL2 (ASXL transcriptional regulator 2)
- RARRES2 (retinoic acid receptor responder 2)
- SYBU (syntabulin)
- RASGRP1 (RAS guanyl releasing protein 1)
- SERPINA1 (serpin family A member 1)
- SLC44A4 (solute carrier family 44 member 4)
- KRT19 (keratin 19)
- SCNN1A (sodium channel epithelial 1 subunit alpha)
- MYO5C (myosin VC)
- P4HTM (prolyl 4-hydroxylase, transmembrane)
- CFB (complement factor B)
- PRDX2 (peroxiredoxin 2)
- PAK1 (p21 (RAC1) activated kinase 1)
- EGR1 (early growth response 1)
- BTG2 (BTG anti-proliferation factor 2)
- ANPEP (alanyl aminopeptidase, membrane)
- CCN2 (cellular communication network factor 2)
- ACLY (ATP citrate lyase)
- TM2D1 (TM2 domain containing 1)
- TFF3 (trefoil factor 3)
- XYLT1 (xylosyltransferase 1)
- STK39 (serine/threonine kinase 39)
- CD9 (CD9 molecule)
- TSPAN1 (tetraspanin 1)
- DMAC2L (distal membrane arm assembly component 2 like)
- DYNLT3 (dynein light chain Tctex-type 3)
- NNMT (nicotinamide N-methyltransferase)
- CPD (carboxypeptidase D)
- ZBED2 (zinc finger BED-type containing 2)
- NEBL (nebulette)
- TCIM (transcriptional and immune response regulator)
- DDX17 (DEAD-box helicase 17)
- CRIP1 (cysteine rich protein 1)
- SEL1L3 (SEL1L family member 3)

Down-regulated or lower (52):
- APOBEC3B (apolipoprotein B mRNA editing enzyme catalytic subunit 3B)
- APOD (apolipoprotein D)
- AURKB (aurora kinase B)
- CCNA2 (cyclin A2)
- CCNE2 (cyclin E2)
- CDC6 (cell division cycle 6)
- CDK1 (cyclin dependent kinase 1)
- CDKN2C (cyclin dependent kinase inhibitor 2C)
- CENPF (centromere protein F)
- CENPU (centromere protein U)
- CLEC2B (C-type lectin domain family 2 member B)
- COL5A2 (collagen type V alpha 2 chain)
- DCLK1 (doublecortin like kinase 1)
- DKK1 (dickkopf Wnt signaling pathway inhibitor 1)
- DTL (denticleless E3 ubiquitin protein ligase adapter)
- EFHD1 (EF-hand domain family member D1)
- EIF5 (eukaryotic translation initiation factor 5)
- ENC1 (ectodermal-neural cortex 1)
- EZH2 (enhancer of zeste 2 polycomb repressive complex 2 subunit)
- FGFR3 (fibroblast growth factor receptor 3)
- FST (follistatin)
- GATA3 (GATA binding protein 3)
- GINS1 (GINS complex subunit 1)
- GINS2 (GINS complex subunit 2)
- GPM6B (glycoprotein M6B)
- GPRC5B (G protein-coupled receptor class C group 5 member B)
- GPX3 (glutathione peroxidase 3)
- HDGFL3 (HDGF like 3)
- IGFBP3 (insulin like growth factor binding protein 3)
- IGL (immunoglobulin lambda locus)
- IL13RA2 (interleukin 13 receptor subunit alpha 2)
- ISOC1 (isochorismatase domain containing 1)
- KIF20A (kinesin family member 20A)
- LAPTM4B (lysosomal protein transmembrane 4 beta)
- LHX2 (LIM homeobox 2)
- LMNB1 (lamin B1)
- MARCKS (myristoylated alanine rich protein kinase C substrate)
- MELK (maternal embryonic leucine zipper kinase)
- MYBL1 (MYB proto-oncogene like 1)
- MYBL2 (MYB proto-oncogene like 2)
- PCNA (proliferating cell nuclear antigen)
- PLK1 (polo like kinase 1)
- RRM2 (ribonucleotide reductase regulatory subunit M2)
- SEMA3C (semaphorin 3C)
- STMN1 (stathmin 1)
- TMPO (thymopoietin)
- TOP2A (DNA topoisomerase II alpha)
- TPX2 (TPX2 microtubule nucleation factor)
- TYMS (thymidylate synthetase)
- UBE2C (ubiquitin conjugating enzyme E2 C)
- WWTR1 (WW domain containing transcription regulator 1)
- YKT6 (YKT6 vesicular SNARE protein)

Gene set: LJP007 PC3 24H-KW-2449-10
